# Bexarotene_NCI-H2122

Organism: Homo sapiens
Source: Harmonizome dataset Tahoe Therapeutics Tahoe 100M Perturbation Atlas
Set type: drug perturbation
Association: gene-drug perturbation associations by differential expression of gene following drug perturbation
Measurement: gene expression by RNA-seq

Bexarotene perturbation in NCI-H2122 cell line (Tahoe Therapeutics)

Increased expression (100):
AKAP12, SERPINE1, TXNRD1, FNDC3B, TSC22D2, HIF1A, ITGB1, TRIO, ANXA2, TPT1, APLP2, NALF1, NFAT5, KYNU, ACSL3, MDM2, NFKBIA, SLC7A11, AKT3, VMP1, KTN1, MARCHF6, PHF21A, ABCA1, MARCKS,
PSD3, SMG1, RBPJ, CHD1L, B2M, MT2A, RSRC2, MORF4L2, ERO1A, ATP1B1, CADM1, RPL12, SDC4, SEC31A, NPEPPS, PGK1, TRPC4AP, GRAMD1B, ADAMTS6, ADAM17, RASA2, PTK2, RBM26, FAF1, GSK3B,
MAP3K20, OLA1, KLF7, SUCO, HOOK2, RPL23, YWHAZ, GDNF, DDX1, PLOD2, S100A9, PHLDB2, PUM1, TBL1XR1, FHIP1A, ASAP1, PTBP3, NRIP1, RPS13, TPD52, SMAD3, ARHGAP21, DLG1, COG5, NCKAP1,
CUL3, ZRANB2, AGFG1, TMTC2, RNF145, ABL2, SMYD3, RBM39, PTPN14, PLEKHA1, RPL34, SACK1A, DTNA, BTAF1, STC1, USP3, ZNF644, KPNA1, APP, RAI14, CD44, ATP13A3, ADAM9, EEF1A1, STARD13

Decreased expression (100):
BACE2 LMO7 MUC16 GRB10 IGF1R CD55 CEMIP MGAT5 LGALS3 SEMA3C MYO1E MAST4 ZC3HAV1 SRPK2 PELI1 PERP CSNK1A1 SAMD4A ESYT2 NKD1 ROBO2 BRIP1 GBE1 LOC112694756 MYO5B
VGF IFIH1 SLC7A2 EEF2 OSMR JUP SMURF1 ATP2C2 PTPRM AK1 MCTP1 SMOC1 NR3C1 RPLP0 NHSL1 HNRNPC RORA TNIK SLC12A2 EGFR MYCBP2 GPC6 ATOSA ACTN4 RAB8B
INSIG1 CATSPERB NPTN NEK7 TBC1D22A RERE MACF1 MDGA2 RIGI IGFBP3 POLR2A GPRC5A HSP90AA1 ZNF292 NPC1 IFIT3 STAU1 OASL RUNX1 PPP6R3 TMOD3 OSBPL10 STRN ASPH ITGA2
CUX1 OSBPL3 SRSF11 PDS5A FRYL MPRIP CMIP WAPL PITPNC1 ZBTB20 AHNAK USP33 KMT2C RNF213 IFIT2 ATP2B4 ATXN1 EGR1 TJP1 IFIT1 PTPRK FMN1 AGAP1 LAMB3 NCOA1
